Organism: Homo sapiens
Source: Enrichr library RNAseq Automatic GEO Signatures Human
Set type: genes differentially expressed between conditions of a GEO RNA-seq study

Up-regulated or higher (250):
PPP1R10, RNF141, SERPINI1, FOSB, ACADSB, GPRC5A, ZNF333, DPYSL3, SERTAD1, DUSP1, DDX19A, NOA1, TAF9, RCBTB2, TNKS, NDRG1, H1-0, DRC10, AKR7A2, H3-3B, STOX1, ITPR1, VDR, DISP3, RNF135,
SLC15A2, PIK3R3, SYNM, ACBD7, BCL2L11, TEX14, KHDRBS3, GOSR2, LRPPRC, SORBS1, BCL6, CCDC17, STARD5, FAM53C, CEP164, JPT1, OTUD3, ITPKC, ADGRG5, TMEM242, USP45, FZD4, UBR3, TTC13, OSR2,
GPS2, IER5, DHX29, FBXW8, NPTX1, IRF7, DCAF10, TXNL4B, POLG, CPE, EXO5, GADD45B, TMED7-TICAM2, LINC00680, FARP2, GUCA1B, TRIM28, ANKRD1, UROS, MKNK2, GPCPD1, ARL6IP1, FAM220A, CLTRN, CDKN2B,
PIM2, PCK2, CALM1, PHLDA1, MRPL10, ZNF589, MIA3, SEMA3G, INHCAP, NEDD9, RND1, RNF19B, SDHAF4, WDR47, HTR7P1, SQSTM1, SGK1, ATOSA, DNAJB1, COQ8A, HEXIM1, AC025335.1, SMIM14, DUSP14, CEP68,
FAHD1, BRD2, PINX1, FTL, CD200R1, GPR146, CIRBP, SIRT1, EID2, TFPI2, NABP1, CACHD1, ZNF697, RSRP1, OAT, MTHFR, CLBA1, MED29, H2AC25, SPTAN1, TAF12, GINS4, CCS, KCNJ14, ZNF425,
IMPDH2, RP11-885B4.2, ALDOC, BTD, TIMMDC1, LGMN, CCDC200, SLC25A4, METTL25B, TSPYL2, ZKSCAN1, TIGD6, GOPC, C6orf120, C19orf48P, UBE2S, BAIAP2, ZSWIM6, ATF7IP2, TP53I3, ZUP1, CENPP, MARCKSL1, RDH10, PRKCA,
GIGYF2, ASF1B, TUFT1, SAT1, AMACR, VPS39, KLHL7, UBL7, RSPH3, ROPN1L, GATC, WDCP, CEP63, EPM2AIP1, SLC6A8, PTPN6, RP1-34B20.4, MAPRE2, OAZ1, ARFIP2, PIGH, NEU1, KCTD5, MTFMT, WDR25,
ADI1, TUT1, BCDIN3D, LILRA3, MTRES1, DNAJA3, CCDC80, AP3S2, ATP10D, C12orf57, CSRNP2, PAIP2B, EHHADH, HLA-E, RP11-288H12.3, ERN1, AK6, LSG1, CTSV, UAP1, SERINC5, CTH, STK17A, NME2P1, DHRS2,
TBC1D8, EPB41L5, ZBTB11, XPC, AIRIM, HOMEZ, ANKZF1, ABCC5, NXF1, CYB561A3, NARF, ING1, RETSAT, ALKBH5, PEG10, BRMS1, ADSS1, ROBO1, SLFN5, LENG1, TUBB4B, CLIC4, RASL11A, GVQW1, NCBP2,
KRCC1, EIF4A3, FCGR1A, CPT2, SESN2, PCYOX1L, TLN2, CRISPLD2, PLOD2, FILIP1, TARS3, FOXO4, DGAT1, AFMID, ELAC1, TTLL1, MAP1A, BRD8, TMX4, CHCHD7, OGA, APLP2, AL354822.1, MPC1, UBE2F-SCLY

Down-regulated or lower (250):
ZFP64, SLC7A2, CHST15, TPM1, CAMK1D, RNF214, APBA2, MOV10, TYRO3, MYO19, TGFBR2, BEX3, ORAI2, WSCD1, B3GNT5, ARSJ, CTDSPL, PFN2, KLF7, MBOAT2, MYEOV, BEND3, CTPS2, SLC39A10, CTDSP1,
RHOQ, NIPSNAP3A, TNS3, ELFN2, ATP6V0A4, MEAK7, SYT17, GFPT1, ARHGEF35, STX10, ACAT2, TMTC4, CDS1, SPRY4, PADI1, WNT3, FBLIM1, ELOVL6, EDN1, CD83, TUBB, UBL4A, B3GLCT, DPAGT1, WWTR1,
SERPINH1, PBX2, SLC25A12, RFFL, KIAA1549L, ZNF395, FAM171A1, PON2, NOL12, ETV6, PIK3AP1, MAPKAPK3, TSHZ3, GPR39, MALL, IVNS1ABP, GTF3C6, KLF11, CACNB3, SLC25A24, GRK3, RUNX2, ZNF32, ZWILCH, DCDC2,
CNN2, RASSF3, RARG, PARP14, ITPKB, CYFIP2, SMYD2, SFXN4, BRSK1, IKBKE, SLC44A5, COQ3, CLIC1, VOPP1, KDELR3, CC2D2A, NEMP1, CAP2, PDGFRL, MSI2, ZNF618, GBP3, RPH3AL, ANXA11, MYO7A,
ANKRD6, ADAM19, OXCT1, SAMD1, SVIL, ANKRD40, JADE2, MANSC1, PHF11, FRMD6, MTA3, TMCO4, RFLNB, GCNT2, ATP2B4, B4GALT2, TSKU, PARP12, RANGRF, ZNF532, DDAH2, IL27RA, TTC27, SLC7A6, GBP1,
ARHGEF34P, S100A16, CYP27C1, RNF182, KLF13, DONSON, HOXA13, SGCE, GRB7, ARL4C, RGL2, CSGALNACT1, GLYCTK, PTPRE, P4HA2, ARHGEF40, NCS1, MANEA, CNRIP1, PLAU, HOOK1, RBMS1, KLHL5, TJP2, VPS52,
DCAF11, NSMAF, NUDT3, ADAP2, LPAR1, DTX3L, PLEK2, PLPP2, TGFBI, E2F2, FRMD4A, PATJ, HFE, FAS, SFXN3, POGLUT3, TMEM98, PLBD1, ZBTB2, TRIM6, PLEKHA2, MACROH2A2, LIMK1, P2RX5, TMEM62,
SOCS2, GPR161, POMGNT1, PRAME, IFI35, TXNDC15, PRKCH, CTBP2, DBNDD2, POFUT4, BATF3, HDDC2, APOL6, CMTM3, TPM4, RASSF2, ENO2, ZHX2, PHF19, HMGA2, SERTAD4, CRYZ, CKLF, LAT2, MAPK11,
TRERF1, UGT2B7, AGBL5, PRDM10, NRG1, PLAT, CD163L1, KIF1C, PPP1R14B, FHOD3, MCM5, PARP9, ETV4, KCTD15, IFIH1, BLVRA, CHN1, BNC2, VASH2, GABRG2, MLKL, NUCB2, GSAP, IPO8, AMER1,
TEAD2, DDX60, RAD51D, PEF1, TIMCC, SHISA5, PHTF1, PKIG, CAV1, MAP3K5, HIVEP2, MAP4K2, HDGF, RIN2, KLHL36, AFAP1L1, RBM24, AC013461.1, ETS1, CEP41, DHRSX, AGO4, PGPEP1, DLG3, ATP9A

Gene list: Spatially Constrained Bolsters Sustained GSE115550 2
Study: GSE115550
